Gene set: BC-55-CK01_10uM
Species: Homo sapiens
Database: Harmonizome dataset NIBR DRUG-seq U2OS MoA Box Gene Expression Profiles
Description: Dose=10uM, 3-(Benzofuran-2-yl)-1-azabicyclo[2.2.2]oct-2-ene, Muscarinic M1 Agonists targeting CHRM1, CHRM2, CHRM3, CHRM4, CHRM5 (Novartis, 9859365)
Link: https://pubchem.ncbi.nlm.nih.gov/compound/9859365
Set type: drug perturbation
Association: gene-drug perturbation associations by differential expression of gene following drug perturbation
Measurement: gene expression by RNA-seq

Increased expression (6):
- TNNT1 (troponin T1, slow skeletal type)
- MYL2 (myosin light chain 2)
- RPL18A (ribosomal protein L18a)
- RPL23 (ribosomal protein L23)
- SERF2 (small EDRK-rich factor 2)
- COX8A (cytochrome c oxidase subunit 8A)
